IDH1
Homo sapiens, CM4AI KOLF21J CRISPRi Gene Perturbation Atlas, Harmonizome

Up-regulated genes (274):
ABCG2, ABHD15, ABHD4, ACSL5, ADGRE5, ADIG, AHR, AKAP10, AKAP14, ALG10B, ANGPTL5, APLN, APOBEC1, AREG, ASCC1, ASIC3, BEST2, BRINP2, BTBD19, C1QTNF9, C2orf72, C4BPA, CALHM5, CALM1, CAPN8,
CBLIF, CCER2, CCN3, CCR4, CD79A, CDC20B, CDCA8, CDSN, CELA1, CEND1, CERKL, CGB1, CHI3L2, CIMIP1, CLCA1, CLDN22, CLDN34, CLEC9A, CLVS1, CNFN, CNGA4, CRB1, CRNKL1, CSNK2A2IP, CTAGE9,
CTLA4, CTSW, CTXND2, CYP2C8, CYP2E1, CYSLTR1, DCTN3, DHRS9, DMBX1, DOK7, DRC7, DUOXA1, EFHC1, EIF5A, EPYC, ERMP1, ERP27, ETV3L, ETV4, EVPL, EXOC3L4, FA2H, FAM162B, FBRSL1, FDXACB1,
FEM1C, FETUB, FGD4, FGF10, FGF7, FLRT3, FUT9, G6PC3, GALNT3, GBX2, GCOM1, GDF10, GGN, GIP, GLYATL1B, GNL2, GOLGA6L10, GPD1, GPI, GPR61, GRB2, GSTCD, GSTT2, GSX2, GUF1,
H2BC1, HABP2, HCAR1, HDAC5, HDHD3, HEXIM2, HIBCH, HLA-DQB1, HLA-G, HPGDS, HSD11B1, IGFL2, INSYN1, ISL1, ITGAX, ITPR2, KCNIP3, KDM4A, KLF17, KLK12, KY, LAMB2, LMNTD1, LOC122539214, LOXL4,
LRG1, LRIT3, LRRC10B, LRRC58, LRRC8D, LRTM2, LUZP1, LYZL6, MAGEA3, MAGEC3, MAN2B2, MAP7, MAPK11, MCEE, MEFV, MIA, MINAR2, MIP, MLN, MPHOSPH9, MRPL24, MSH6, MTFMT, MUC13, MUC20,
MYH6, MYL10, MYOZ2, N4BP2L1, NADK2, NAT16, NCR3, NDUFS3, NDUFV2, NEURL3, NHLRC1, NLGN4X, NLRC3, NLRP1, NR3C2, NT5C3A, ODAPH, OPTC, OR2A1, OR2A42, OR2AT4, OR2B6, ORM1, OSGIN1, OTOP2,
OTUD6A, OVOL3, PCDH1, PCDH15, PDGFB, PDLIM3, PDYN, PDZD4, PFN2, PIWIL3, PLCD4, PLXNB3, POLR1B, PRH2, PRR20G, PRSS27, PRSS36, PSMG3, PTGFR, PTGS1, PTK6, PTPN20, PXDC1, RAB21, RASA1,
RBM20, RFPL3, RHOXF2, RIPK4, RLBP1, RNF225, RPA4, RPEL1, RPS15A, RTBDN, RTL9, RYR1, SCN10A, SCN3A, SELENOI, SETSIP, SFTA2, SFXN3, SHISA6, SHOX2, SLC17A8, SLC26A4, SLC6A3, SLC9A3, SMC1A,
SMIM45, SMIM5, SPINK13, SPRY1, ST6GALNAC1, ST8SIA3, STEAP4, SULT1E1, SULT2A1, TAT, TBC1D26, TBC1D28, TBX1, TBX18, TBX3, TBXA2R, TCERG1, TEX101, TEX12, TEX48, TFAP2A, TIGIT, TLE6, TM4SF20, TMEM143,
TMEM176A, TMEM225B, TMEM238L, TMEM273, TOPAZ1, TRAPPC2L, TRPM3, TSPAN1, TSPAN7, TUBA4B, UBASH3B, UBQLN4, UGT1A8, UGT2B4, UPK1B, VSIR, WDR87, YWHAE, ZBTB38, ZBTB4, ZHX3, ZNF212, ZNF326, ZNF396
